Organism: Homo sapiens
Source: CM4AI KOLF21J CRISPRi Gene Perturbation Atlas, Harmonizome

Up-regulated genes (235):
CCDC61, UCKL1, CLEC1A, WNT8B, MATN2, MAGEA8, TMEM179, SLAIN1, CDRT15, FFAR4, ATG13, CA5A, LYL1, ACSM5, MEFV, UBQLN1, NFAT5, CCN6, PDC, MYH14, TNFRSF9, APOBEC4, NPIPA6, UBQLNL, DNAAF1,
CHRM1, CSRNP3, LY6L, OR5A1, SCNN1B, CFAP276, CACNA2D3, SPMAP1, DBH, RAB15, MUC22, SPATA31G1, INSL6, ZNF345, ADCY4, SCGB2B2, ITGB3, OR6F1, COX8C, TREM1, TCHHL1, ADRA1B, IFT43, MOB1A, PRF1,
CYP26C1, GPR151, OR10R2, EIF1B, DUSP13B, SULT1A2, CAMSAP3, TUT4, PCK1, GPR149, SH2D1A, DCXR, FUCA2, STX16, GJC2, LST1, RSL1D1, IRX5, GOLGA8R, RNASE9, EFCAB3, PROC, FETUB, DNASE1L3, SERPINB3,
FCN3, GDI1, RAF1, YPEL1, IRAK1BP1, KLRK1, ABCC6, XCR1, ESPNL, LRRN4, PSG3, NXPE4, COL8A1, SCTR, SERINC4, GOLGA8S, PI16, SPAM1, ZPR1, PRIMPOL, IFNK, POTEJ, MS4A15, CFAP54, NHLRC4,
FAM240A, CATSPERH, WFS1, TMEM9, NCKAP5L, PENK, SETDB2, FGF10, UGCG, SMIM22, PTH, PRB1, SLFN14, OR6J1, DOK7, ME2, TMEM72, KIAA1755, ITGAM, GIPC3, IL6, PHACTR3, MAB21L1, COX15, UBE2QL1,
TAF7L, NR0B1, CXCR2, GLUD2, SKOR2, KCNC2, GATA1, OR7D2, SUN5, RTN2, CSTL1, D2HGDH, C1QL3, GLOD5, NKX6-3, LIAT1, F2, GNAT3, SH2D6, CHST5, GABRD, UST, TEX13C, POU3F4, SFTA2,
ZNF510, WFDC11, GHRH, DAPL1, FGF21, F7, GDF7, CIMAP1B, SLC39A5, IL1R1, EXO5, SLC17A1, UBE2S, TMEM235, DMRT2, EMX2, RMI2, AIPL1, C5AR2, FNDC8, TMEM150A, PCDHA3, ASB9, MAEL, TMEM128,
FMC1, FILIP1, PRRT1B, ZNF831, PLEKHG7, CALHM4, MAGEB2, ZNF775, LYVE1, CNRIP1, STARD6, CLEC5A, BANF1, GPR52, LY6G6D, ZNF132, JCHAIN, SPACA5, FOXA2, DDX4, ACKR1, PAX5, BSX, SCN2B, FAM43A,
ERGIC3, LOC114841035, INO80C, FCER2, ERICH6B, NLRP3, PPP1R27, PHF3, HAPSTR2, C17orf114, PRG4, OR2L2, GLRA1, C3orf80, BEST3, IL37, CEACAM7, MYF5, COL19A1, TMEM175, PHF10, ZC3H11B, MYL3, CDX4, PRR4,
DCAF4L1, BTNL3, MYOT, LPXN, FGF7, ZNF865, DNAJC5B, UNC13C, SQOR, C7orf33

Silenced gene: ATP1A3
